Organism: Homo sapiens
Source: Enrichr library HDSigDB Human 2021
Set type: gene signatures collected for Huntington's disease research
Resource: https://www.hdinhd.org/

Genes (53):
- AQP1 (aquaporin 1 (Colton blood group))
- AQP4 (aquaporin 4)
- ARG2 (arginase 2)
- BBOX1 (gamma-butyrobetaine hydroxylase 1)
- BHLHE40 (basic helix-loop-helix family member e40)
- CD44 (CD44 molecule (IN blood group))
- CIRBP (cold inducible RNA binding protein)
- CNR1 (cannabinoid receptor 1)
- CRYM (crystallin mu)
- CYP26B1 (cytochrome P450 family 26 subfamily B member 1)
- DCLK1 (doublecortin like kinase 1)
- DDIT4 (DNA damage inducible transcript 4)
- DUSP4 (dual specificity phosphatase 4)
- DUSP5 (dual specificity phosphatase 5)
- EGR4 (early growth response 4)
- ERBIN (erbb2 interacting protein)
- ETNPPL (ethanolamine-phosphate phospho-lyase)
- ETV5 (ETS variant transcription factor 5)
- GFAP (glial fibrillary acidic protein)
- GJA1 (gap junction protein alpha 1)
- GLUL (glutamate-ammonia ligase)
- GRAMD2B (GRAM domain containing 2B)
- H2AC4 (H2A clustered histone 4)
- H2AC8 (H2A clustered histone 8)
- HSPB8 (heat shock protein family B (small) member 8)
- ID4 (inhibitor of DNA binding 4)
- IFITM2 (interferon induced transmembrane protein 2)
- IFITM3 (interferon induced transmembrane protein 3)
- ITPKB (inositol-trisphosphate 3-kinase B)
- LAMB1 (laminin subunit beta 1)
- MT1X (metallothionein 1X)
- MT2A (metallothionein 2A)
- NFKBIA (NFKB inhibitor alpha)
- NR4A2 (nuclear receptor subfamily 4 group A member 2)
- NT5DC2 (5'-nucleotidase domain containing 2)
- NTRK2 (neurotrophic receptor tyrosine kinase 2)
- PDE10A (phosphodiesterase 10A)
- RHOBTB3 (Rho related BTB domain containing 3)
- RSRP1 (arginine and serine rich protein 1)
- RYR3 (ryanodine receptor 3)
- SCG2 (secretogranin II)
- SEMA3G (semaphorin 3G)
- SH3GLB2 (SH3 domain containing GRB2 like, endophilin B2)
- SLC17A7 (solute carrier family 17 member 7)
- SLC5A3 (solute carrier family 5 member 3)
- SLCO4A1 (solute carrier organic anion transporter family member 4A1)
- SOX9 (SRY-box transcription factor 9)
- SRSF5 (serine and arginine rich splicing factor 5)
- TJP2 (tight junction protein 2)
- TMEM47 (transmembrane protein 47)
- VSNL1 (visinin like 1)
- ZBTB16 (zinc finger and BTB domain containing 16)
- ZP2 (zona pellucida glycoprotein 2)

Gene set: HD Grade 2 Markers In Human Cerebellum (HG-U133A) GSE3790
Study: GSE3790
